Organism: Homo sapiens
Source: Enrichr library LINCS L1000 Chem Pert
Set type: genes differentially expressed after treatment with a drug or compound
Resource: https://clue.io/

Up-regulated or higher (25):
- ADH5 (alcohol dehydrogenase 5 (class III), chi polypeptide)
- ANGEL2 (angel homolog 2)
- ATP6V0A1 (ATPase H+ transporting V0 subunit a1)
- C1QB (complement C1q B chain)
- CLCNKB (chloride voltage-gated channel Kb)
- CPD (carboxypeptidase D)
- DKFZP434A062 (uncharacterized LOC26102)
- DNAH3 (dynein axonemal heavy chain 3)
- DNMT1 (DNA methyltransferase 1)
- DPF2 (double PHD fingers 2)
- HIP1R (huntingtin interacting protein 1 related)
- HTR5A (5-hydroxytryptamine receptor 5A)
- ID4 (inhibitor of DNA binding 4)
- IFT122 (intraflagellar transport 122)
- ITGA2 (integrin subunit alpha 2)
- KCNQ2 (potassium voltage-gated channel subfamily Q member 2)
- KDM4B (lysine demethylase 4B)
- MOG (myelin oligodendrocyte glycoprotein)
- P2RY13 (purinergic receptor P2Y13)
- PLCE1 (phospholipase C epsilon 1)
- PPFIBP2 (PPFIB scaffold protein 2)
- PPIA (peptidylprolyl isomerase A)
- SFRP1 (secreted frizzled related protein 1)
- TBC1D1 (TBC1 domain family member 1)
- UBR7 (ubiquitin protein ligase E3 component n-recognin 7)

Down-regulated or lower (5):
- NRSN2 (neurensin 2)
- IGFBP1 (insulin like growth factor binding protein 1)
- CMA1 (chymase 1)
- ACADL (acyl-CoA dehydrogenase long chain)
- UBE3C (ubiquitin protein ligase E3C)

Set: CPC008 PC3 24H-ncgc00182837-01-10.0
